Gene list: BRD-A66025870
Species: Homo sapiens
Database: Harmonizome dataset LINCS L1000 CMAP Chemical Perturbation Consensus Signatures
Set type: small molecule perturbation
Association: gene-small molecule associations by differential expression of gene following small molecule perturbation
Measurement: gene expression by L1000 assay

Increased expression (270):
ZNF395, GGA2, PTK2B, DENND4C, RFNG, AK4, CABIN1, DYRK4, PTPRK, IKBKB, TMEM63A, LAIR1, DGKG, ADAT1, ACOT11, SCD5, ITPR1, GABRB1, MAGEH1, MPST, EIPR1, ZNF74, OPHN1, CES3, CD9,
USP14, GPSM3, SPEG, MSRA, SYK, ATP1B2, AMPD3, TMEM51, PSD3, KCNJ5, GUSBP3, ZER1, SLC16A10, CAMK2G, HIPK2, PHKA1, ZFPM2, RARRES1, VTCN1, VPS33B, KRT20, RALGDS, CXADR, EGLN3, CIB1,
ANKRD6, OXLD1, LGALS9, HRK, NEK2, DOP1B, TST, ZNF248, DENND1B, BLNK, MRPL40, F12, ABHD18, PAN2, SOSTDC1, STX7, CROT, CIAO2B, PARD6A, TOP3B, PPFIA4, CACNB2, GINS1, SMARCD3, CBY1,
NDUFA6, PIN4, NUDT11, DPY19L2P2, DPEP2, IDH2, MFSD6, TUBB4A, RHPN1-AS1, SCAMP1, THRA, IGLL1, ACD, SLC27A5, DHDDS, HIP1R, ZNF816, LDLRAD4, RAB40B, REPIN1, TRMU, H2AC25, IQGAP2, SMARCB1, DDT,
TSPOAP1, REX1BD, TFCP2L1, COQ9, MRNIP, GRIN2C, PTPRO, PPP1R3C, TRMT2B, PARP16, RAB33A, GLUL, ZKSCAN1, RUSF1, FAABTP, LOC155060, HDHD5, HABP2, EFNA3, CENPBD2P, NDUFA9, MSTN, CLDN8, DENND2D, PRSS16,
NDRG2, SH3BGRL, DHRS9, RAB31, CENPT, MT1F, NIF3L1, SLC2A11, MATCAP2, TCEAL1, PLAAT4, TERF2, HS3ST2, XPNPEP3, MYOC, UBQLN4, MFSD11, FCGR2B, RUBCNL, TMEM134, KBTBD11, NSUN5P1, POM121L9P, MIS18A, EFNA4,
SYNDIG1, CA9, ATP10D, PCMTD2, PDP1, NARF, ACSF2, CACNB4, SNRPA1, TMEM231, MT3, ZSWIM8, RNF186, EMILIN1, MPHOSPH6, AGFG2, KCTD20, DLG3, KHK, GSDMB, ZNF107, TLR1, MTARC2, TSN, NAIP,
E2F4, ZNF224, PRR11, RAB36, SYNJ2BP, PRR13, FAM90A1, BCR, RASA2, GRM3, TRIM66, DCAF7, LRRC37A3, ZGPAT, ST13, DPF1, TYW2, IPO13, MTCL2, N4BP2L1, LGMN, AKR1A1, SLITRK2, PLEKHA2, PRRG4,
ANGPTL4, GRAMD4, AP1B1, GSTM4, GFOD2, PDE4B, ATP2B2, KIF13A, OXSM, RNF125, ELK4, SEPTIN4, MPHOSPH8, KDM4B, ARNT2, EEF1AKMT3, IFFO1, PLSCR4, TK1, GTF2H3, MEGF6, MLXIP, AHDC1, CD28, BSPRY,
BCHE, ZNF500, LCMT1, NMU, ITIH4, SNRPN, PLEKHS1, PINK1, ZNF430, BRD3OS, SLC17A7, TFB1M, UBE2O, CDK14, SRI, COL4A5, WSB1, BET1L, GPS1, CYBC1, MT1G, MSR1, AGL, CHKB, IKZF2,
DCXR, FLCN, ACO1, ZNF652, ZBTB48, PGK1, ACTR3B, LLGL2, ADAP1, MYB, LONP2, APOC1, NRIP3, IFT38, GATM, COMMD3, ELP4, UNC5C, ADRM1, LPAR2

Decreased expression (262):
FEZ1, RDH8, HOXC13, ZNF197, IRX5, IL3, MAL, GP2, ASCC3, CRISPLD2, MIA2, PF4, ULBP1, CALCA, BABAM2, MYL7, SELP, PDZD7, WAPL, ADRA2A, BHLHE40, GFRA3, ANKRD40, C5orf22, TATDN2,
S1PR2, SPX, SNCA, IL33R, PPBP, SRPRA, BPY2, CHST3, FBXW10B, OR1D2, AFG2B, SPANXD, CX3CR1, NR4A1, TRIM37, HNRNPAB, SLITRK5, PTGES, ONECUT2, ANXA5, RASSF8, ARF1, IL4, RAB35, CD93,
RBMY2FP, C22orf31, RIT1, NEU2, LCN1, TCHH, BYSL, GYG2, LUC7L2, MMRN1, PRKAA1, GUCY1A2, MBL1P, NPVF, AMOTL2, ZNF550, PAPPA, SLC6A13, CLDN16, ITGB3, SLC6A20, KCNMB3, SLC39A1, NCSTN, MPP3,
SERINC3, KIF2A, DROSHA, SOX5, CSF3, SRF, ASXL1, CD226, SEM1, VCL, MPIG6B, DHX15, MED13L, GRAP, PDE7B, SSUH2, SCN10A, TSBP1, PHLDA3, CHD1, KLF12, BTN2A3P, ROBO4, DYNC1LI1, CCT5,
VGLL3, SLC6A9, UTP20, CALCB, TRHR, ANP32B, ITPKC, NPPA, USP32, CAVIN2, DCBLD2, ASMT, LMCD1, GABRG3, PPM1D, GSTM5, TFE3, RBM22, OR1A2, PDGFA, TFG, SEMA3B, MAP4K4, DNAJC2, EIF5B,
NDUFS6, SEMA3D, PARD6B, PACC1, WDR1, SLC9D1, CLEC1B, FOXN1, TGM2, NBN, GMDS, LMX1B, OR2F2, TENT4A, HNRNPUL2, NPY5R, NHLH2, GJD2, SV2C, OR6A2, ZPR1, DRD4, NYX, TAL1, NSD2,
BCAT2, GRIK4, CBX2, PRRC2C, CDK17, PRELP, TLX1, ST7, LDHAL6B, IFITM1, KCMF1, IL24, ZNF41, HNRNPD, NECTIN1, HKDC1, NUP155, ARHGAP19, BTG2-DT, LRRC32, ADAMTS8, SOCS7, BCAS3, TRIP6, PCDHB13,
RPL7, CHML, AGMAT, FGF22, GSK3B, TLL2, ACTL7B, PDS5A, FOXJ3, HTR7, TCF7L2, POGK, ZBTB11, YOD1, JTB, POU3F3, KCNA10, IL6ST, STAG1, NELL2, KDR, SELE, EPHA7, FOLR1, NTN1,
FBXW11, MTRR, ITGA2B, TTC27, AIMP2, CREB3L1, F11R, AGR2, WDR33, SPTLC2, PTTG1IP, PCDHB11, ITSN1, KLK14, HIGD1B, AEN, DRD3, QKI, OR2S2, RASAL2, NMRK2, CREBBP, CDH6, KDM4A, OTUD7B,
HBD, GCM2, CHST7, CCN2, KLRF1, UTS2, TACR3, EXTL1, MAFK, IL2, H2BC14, CCNA2, CCNJ, ZNF711, DCC, GZMH, CCDC88C, ZNF142, SHISAL1, CD1D, PABPC3, PPRC1, MAPRE1, SLAMF1, TRPV1,
MATN3, CDC14A, GPR32, IKZF4, MBIP, DONSON, DYRK1A, H3-4, TEX261, FGF21, NKX6-1, PSORS1C1
